Organism: Homo sapiens
Source: Enrichr library Table Mining of CRISPR Studies
Set type: hits from tables of published CRISPR screens

Genes (17):
GFAP UBC HSPD1 APOE BCL2L1 SOD2 LCN2 NES MSI1 GRM1 TUBB3 PPARGC1A FOXO4 MAP2 SOX2 CASP9 CASP3

Set: Sybr green primer sequences, PMC6428250 (Table1)
Study: PMC6428250
